LJP007 HA1E 24H-KIN001-244-3.33
Homo sapiens, Enrichr library LINCS L1000 Chem Pert

Set type: genes differentially expressed after treatment with a drug or compound
Resource: https://clue.io/

Up-regulated or higher (33):
- TM4SF1 (transmembrane 4 L six family member 1)
- TARBP1 (tRNA guanosine 2 -O-methyltransferase TARBP1)
- KRT6A (keratin 6A)
- SLC11A2 (solute carrier family 11 member 2)
- FXYD3 (FXYD domain containing ion transport regulator 3)
- LSR (lipolysis stimulated lipoprotein receptor)
- BEX1 (brain expressed X-linked 1)
- ETS1 (ETS proto-oncogene 1, transcription factor)
- HSD17B6 (hydroxysteroid 17-beta dehydrogenase 6)
- RHOBTB3 (Rho related BTB domain containing 3)
- MAL (mal, T cell differentiation protein (MAL blood group))
- CHAC1 (ChaC glutathione specific gamma-glutamylcyclotransferase 1)
- FABP4 (fatty acid binding protein 4)
- SLC6A14 (solute carrier family 6 member 14)
- TRBC1 (T cell receptor beta constant 1)
- S100A9 (S100 calcium binding protein A9)
- AZGP1 (alpha-2-glycoprotein 1, zinc-binding)
- DSC2 (desmocollin 2)
- CDC50B (cell division cycle 50 P4-ATPase accessory subunit B)
- KRT6B (keratin 6B)
- CD24 (CD24 molecule)
- ADH1B (alcohol dehydrogenase 1B (class I), beta polypeptide)
- CEACAM6 (CEA cell adhesion molecule 6)
- MTSS1 (MTSS I-BAR domain containing 1)
- CEACAM1 (CEA cell adhesion molecule 1)
- RAB25 (RAB25, member RAS oncogene family)
- HOXC6 (homeobox C6)
- TRIM29 (tripartite motif containing 29)
- TSPAN7 (tetraspanin 7)
- PAN2 (poly(A) specific ribonuclease subunit PAN2)
- HEBP1 (heme binding protein 1)
- PRKAG2 (protein kinase AMP-activated non-catalytic subunit gamma 2)
- HBB (hemoglobin subunit beta)

Down-regulated or lower (33):
- ABCC4 (ATP binding cassette subfamily C member 4 (PEL blood group))
- ADGRG1 (adhesion G protein-coupled receptor G1)
- BNIP3 (BCL2 interacting protein 3)
- CA12 (carbonic anhydrase 12)
- CHL1 (cell adhesion molecule L1 like)
- CHST2 (carbohydrate sulfotransferase 2)
- COL6A1 (collagen type VI alpha 1 chain)
- CP (ceruloplasmin)
- CXCL8 (C-X-C motif chemokine ligand 8)
- DDIT4 (DNA damage inducible transcript 4)
- DMTF1 (cyclin D binding myb like transcription factor 1)
- DUSP2 (dual specificity phosphatase 2)
- EPHA3 (EPH receptor A3)
- GOLM1 (golgi membrane protein 1)
- IGFBP2 (insulin like growth factor binding protein 2)
- IGFBP5 (insulin like growth factor binding protein 5)
- JUN (Jun proto-oncogene, AP-1 transcription factor subunit)
- LTF (lactotransferrin)
- MAPKAPK5 (MAPK activated protein kinase 5)
- MDK (midkine)
- MYRF (myelin regulatory factor)
- NAT1 (N-acetyltransferase 1)
- P4HA2 (prolyl 4-hydroxylase subunit alpha 2)
- PDLIM4 (PDZ and LIM domain 4)
- PGM1 (phosphoglucomutase 1)
- PRAME (PRAME nuclear receptor transcriptional regulator)
- RETREG1 (reticulophagy regulator 1)
- RRP12 (ribosomal RNA processing 12 homolog)
- SLC16A3 (solute carrier family 16 member 3)
- SPAG4 (sperm associated antigen 4)
- VDAC1 (voltage dependent anion channel 1)
- VNN1 (vanin 1)
- YTHDF1 (YTH N6-methyladenosine RNA binding protein F1)
